Trichloroethane-300 mg/kg in Water-Rat-Liver-1d
Rattus norvegicus, Enrichr library DrugMatrix

Set type: genes differentially expressed in rat or human cells and tissues after a compound
Resource: https://ntp.niehs.nih.gov/drugmatrix/

Up-regulated or higher (296):
Aadat, Abat, Abcc2, Abhd14b, Abhd2, Acaa1b, Acadm, Acadvl, Acox2, Acsl4, Adi1, Ahcy, Ak2, Ak3, Akr1c14, Akr1d1, Alas1, Alb, Aldh3a2, Amacr, Amfr, Ang, Ankrd46, Apcs, Araf,
Arf4, Arf5, As3mt, Asgr1, Asgr2, Tat, Atp5f1a, Atp5mf, Azgp1, Bcap31, Brd7, Bri3, Bsg, Btf3, C1s, C3, C4bpa, C9, Cdc50a, Cdh17, Cdv3l1, Cebpa, Cept1, Ces1c, Cfap20,
Cfi, Chchd3, Chmp5, Churc1, Cldn3, Clu, Col18a1, Comt, Copa, Copb2, Cox7b, Cp, Cpb2, Cpq, Cpt1a, Crmp1, Crym, Csad, Ctsc, Cxcl11, Cyb5a, Cycs, Cyp1a2, Cyp2c11, Cyp2e1,
Cyp3a18, Cyp3a23-3a1, Cyp7a1, Cyp8b1, Dcxr, Decr1, Depp1, Dgat2, Dhtkd1, Dio1, Dmgdh, Dpys, Dstn, Ece1, Eif3h, Eif4a1, Emc3, Enpp2, Erlin1, Etfb, Exosc5, F10, Fabp1, Fahd2a, Fbp1,
Fetub, Fgb, Fmo1, Fmo3, Fosl1, Ftcd, Fth1, Furin, Gabarap, Gamt, Gch1, Gclm, Gjb1, Gls2, Glul, Gne, Gpat4, Grhpr, Grpel1, Gsta2, Gstm1, Gsta3, Gys2, Hacl1, Hadh, Hadhb,
Havcr1, Herpud1, Hexa, Hmgb1, Hnrnpf, Hnrnpk, Hoga1, Hp, Hpn, Hrg, Hsd17b10, Hsd17b2, HSD3B, Hspa5, Hspa8, Hspb8, Hspe1, Icam1, Ifrd1, Il6r, Ilk, Inmt, Irf7, Irf9, Isca2,
Ivns1abp, Jade1, Junb, Kdelr1, Khk, Klf15, Pnp, Klkb1, Kti12, Lamtor4, Lcat, Lipc, LOC679725, Lrp11, Ltap1, Luc7l2, Maf1, Mag, Map2k5, Mat1a, Mbl1, Mccc1, Mfsd2a, Mgat4b, Mgp,
Mpc1, Mpst, Mrpl53, Msmo1, Mst1, Mtarc1, Mtarc2, Mtss1, Myh9, Ndfip1, Ndufb10, Ndufb7, Ndufv2, Nfe2l1, Nit2, Nlgn2, Nop53, Npm1, Nr0b2, Nr1i2, Nupr1, Oaf, Oas1k, Os9, P4hb,
Pah, Park7, Pbld1, Pck1, Pdia4, Pemt, Pfdn2, Pfkfb1, Pgrmc1, Plg, Pnpla2, Pold4, Polr2i, Popdc2, Ppp4r3a, Prdx4, Prelid1, Prkd3, Proc, Psmb4, Psme1, Rab3ip, Rbbp7, Rbis, Rbp1,
Rdh16, Retreg1, Rida, Rnase4, Rnd2, Rnf130, Rpl23, Rpl35a, Rpl39, Rpsa, Sdc2, Sdf4, Sds, Selenbp1, Selenof, Serpina11, Serpina3m, Serpina3n, Serpind1, Serping1, Sert1, Slc10a1, Slc25a10, Slc25a25, Slc27a2,
Slc2a2, Slc2a9, Slc37a4, Slc38a3, Slc46a1, Slpi, Smad5, Smpdl3a, Snrnp25, Sorbs1, Stard10, Stat2, Sult1a1, SULT1C1, Sult1c2a, Tbca, Tcp1, Tgoln2, Tm9sf2, Tmbim6, Tmed2, Tmem150a, Tmem176a, Tmem205, Tmem248,
Tmem256, Tmt1a, Tram1, Txndc12, Ugp2, Ugt2b15, Ung, Upb1, Uqcrh, Usp18, Vmp1, Vps25, Vtn, Wbp1l, Xylb, Zfp110, Zfp189, Zfp354a, Zfp36, Zfp638

Down-regulated or lower (304):
Abcb11, Abhd17c, Abhd8, Abi1, Abtb2, Acaa2, Acadl, Acat1, Acly, Acp2, Acsl3, Acsm2, Adh1c, Adipor2, Adora3, Adprs, Agpat2, Aif1, Akr1a1, Akr7a3, Alcam, Anp32a, Apoa1, Apoa2, Apoa5,
Apoe, Arhgef19, Asic3, Atp5f1c, Atp5mc1, Atp5mc3, Atp5pb, Atp5po, Avpr1a, Baat, Bach1, Banf1, Bkgd, Bmal1, Bzw1, C17h6orf62-ps1, C18h18orf32, C1qbp, Ca3, Calm2, Carhsp1, Cavin3, Ccl6, Cd14, Cdc42,
Cdh1, Cdkn1a, CES5, Chka, Chkb, Cideb, Cisd1, Cisd3, Clp1, Clpx, Clybl, Cmbl, Cmpk1, Coa5, Col4a1, Copz1, Cstb, Cth, Cxcl12, Cxxc5, Cyp2c22, Cyp2c6, Cyp2f4, Cyp51, Dab2ip,
Ddc, Dennd2b, Dhrs1, Dnaaf9, Dpp4, Dusp2, Dynlt3, Echs1, Eef1b2, Eif2s1, Eif2s2, Eif4g2, Eif5, Eif5b-ps1, Ephx1, Etf1, Fabp7, Fads1, Fads2, Fam98a, Fasn, Fbxo9, Fcgrt, G0s2, G6pc1,
Gadd45gip1, Gbe1, Gck, Gckr, Gda, Ghdc, Glyatl2, Gnmt, Gpha2, Gsap, Gstt3, Hacd2, Hbs1l, Hmga2, Hnrnpm, Hsd17b6, Hspb3, Idh3g, Insig2, Itih3, Itih4, Itm2c, Itpa, Kank1, Katnbl1,
Kcna2, Kynu, Lage3, Lamtor1, Lamtor2, Ldha, Ldhal1, Litaf, Lman1, LOC100125365, LOC120101643, LOC302085, Lrp1, Lypla2, Marchf6, Me1, Mgat3, Mgst1, Micos10, Mif, Mmp2, Mrpl15, Mrpl16, Mrpl17, Mrps16,
Mrps35, Mrps5, Mrps7, Msl2, Mtch2, Nae1, Naxe, Ndufaf8, Ndufb11, Ndufb8, Nek7, Nfatc4, Nfe2l2, Nfib, Nipsnap1, Nit1, Nme2, Notch2, Npc2, Nqo1, Nr1h3, Nrep, Nsdhl, Nsun2, Nt5e,
Orm1, Osbpl9, Osgin1, Pabir1, Parp16, Pccb, Pdia3, Pdlim1, Pecr, Peli1, Perp, Pgam1, Pgap6, Pgk1, Phb2, Phlda3, Pigr, Pitpnb, Pklr, Plbd2, Plpp3, Pmvk, Pnrc1, Pon1, Ppa1,
Ppp1r3c, Prdx1, Prodh1, Prodh2, Prph, Prpsap2, Psma2, Psma5, Psma6, Psmb10, Psmb3, Psmd2, Psmg1, Pts, Pttg1ip, Puf60, Rab38, Rarres2, Rcbtb2, Rdh11, Retsat, RGD1561181, RGD1564906, RGD1565157, Rnf8,
Rpl10, Rpl6, Rps10, Rps11, Rps15, Rps17, Rps19, Rps20, Rps3a, Rps8, Rrp7a, S100a16, S100b, Samm50, Sar1b, Sc5d, Sdhb, Secisbp2l, Selenop, Selenow, Serf2, Serp1, Serpina3c, Serpini2, Shfl,
Shmt2, Sigmar1, Slc16a1, Slc19a2, Slc22a7, Slc34a2, Slc45a3, Slc7a12, Snw1, Sod1, Sod2, Sparc, Spp2, Srd5a1, Srrm2, St3gal6, Stac3, Stau1, Stt3b, Sub1, Sult1e1, Sult2a1, Sumo3, Swi5, Taldo1,
Tbce, Tfrc, Tgm2, Timm8a1, Tln2, Tmed7, Tmed9, Tmem126a, Tmem147, Tmem50a, Tmem97, Tpt1, Trnt1, Tsc22d1, Tsen34, Tspan31, Tst, Ttc1, Ttn, Tubb4b, Txn1, Uqcc2, Uqcrc2, Urah, Urod,
Vps29, Vps51, Zfp36l1, Znrf1
